Organism: Mus musculus (genes given as human orthologs)
Source: ChEA3 benchmark signatures
Content: genes that go down after a single transcription factor is knocked out, knocked down or overexpressed (GEO study)

Genes (322):
FMOD, H4C2, GADD45A, SLC41A2, MEGF10, WNT4, ISG20, MKI67, ATF5, SPATA13, MEX3B, PARD3, SMPD3, KCNT2, AMPD3, VAT1, SRGN, H2BC21, FARP2, SLC7A5, RFC4, MID1IP1, TST, CCNK, XYLB,
NOB1, CKAP2, DPYSL3, CEP83, MERTK, AHR, DMP1, PLAC8, CPSF2, PARP8, MYBBP1A, IFIT1, SERTAD4, AHNAK2, ZWILCH, ARHGEF2, LRPPRC, CENPH, GRB10, SYBU, ZBTB39, ZFYVE26, CPEB1, PHKA1, SLC7A1,
SLCO3A1, SAP30, SMPDL3B, MTHFD1L, BCAT1, FN1, RASSF5, NDRG4, OLFM1, SLC1A4, AFAP1L2, IFIT2, H4C3, LAMA1, IRX3, TTK, FABP5, PGGHG, FBN2, PCIF1, EPS8, PRC1, ELOVL4, DDX39A, SPAG5,
INF2, FBXL2, CNPPD1, RETREG1, INSC, CALCB, KNTC1, OIP5, TRIP13, UBE2T, AVIL, MAGI2, CCNB2, CDT1, CGREF1, PBK, NLRC5, CCNA2, MCM8, CDSN, CPA6, KHDRBS3, COL5A1, ASTN1, TNN,
MANBA, GSTA2, CDC6, E2F7, ZC3H18, RELL1, RCC1L, MELK, FAM110A, NUF2, TBX2, MTHFD2, KIF20A, SEMA3A, CD44, DDIAS, ARHGEF3, ITGA10, KCNJ8, TMEM45A, ABCC4, HEY1, PSAT1, MYH10, TNFRSF11B,
GARS1, RHBDD1, POLR1E, DCTD, RAD51AP1, CARMIL1, ARMCX1, SKIL, CTH, PFAS, NDRG1, NCF4, BHLHE40, HSDL1, ERO1A, AXL, IL33, NDC80, SRPX, SERINC5, PDGFD, UGGT2, DDX19A, PLCE1, APOBR,
TAPT1, PDE5A, PTPRVP, FGFR1, DYSF, MCM7, RAD51, CEP55, GASK1B, STBD1, MND1, LIG4, STEAP1, SPDL1, MCM5, CDCA8, HMMR, ECT2, LAMB2, VAC14, PLA2G12A, EGR2, METTL25, P4HTM, GLCE,
CD109, CDKN3, RAB4A, CENPL, SNHG4, ENOPH1, GPR155, FAT1, RIN1, TNFRSF12A, KLHL30, STMN1, TNFRSF19, MLF1, HTATIP2, PDE8A, CELF5, SKA3, GCNT1, MYC, CCNE2, LARS1, PLK4, EFNB2, BUB1,
APCDD1, RBM19, PKP4, PREX2, KLF10, PSPH, EPRS1, RUNX3, SLC39A10, ALDH1L2, PCK2, MCM2, UTP20, TRMT1, TENM4, PUS7, SGO2, CCN4, SNHG12, METTL14, CHD1L, KIF11, GAS2L3, AURKB, COL4A5,
DUSP6, PLA2G4A, ESPL1, MEF2C, ZMAT3, MAGEF1, GPNMB, TIMP3, CACNB3, ICE1, NCAPG2, PALS2, DEPDC1, PBX3, SHMT2, AQP1, CDCA5, PPRC1, OTUD1, NOP58, PTH1R, PYCR1, LRP4, ARHGAP11A, GPT2,
ASNS, PPID, DOCK5, TEX30, ESCO2, LRRC75B, NCAPG, KLF4, PLXNC1, ITGA6, DANCR, GPC4, MREG, PDGFA, FBXO5, PACS2, YY2, ERCC5, TARS1, LAMA4, PRKG2, SBK1, ZBTB41, DEPDC7, RACGAP1,
TTC27, TRIM37, VLDLR, REPS1, TRIB3, AQP5, IFI44, EGR1, GADD45G, LTC4S, CDKN1A, ISG15, KLHL2, FNIP2, URB2, USP18, IARS1, FAM111A, NMRK1, PAQR3, XPOT, SLC19A2, IFRD1, DSN1, MET,
PAPPA2, RERG, CAVIN4, LUM, IGIP, CENPI, ARL4C, CYB5R1, SHCBP1, LIFR, EPHA3, PTGS2, ENO2, CHAC1, TCF7, GDNF, COL11A1, FOXD1, SMTN, KCNK2, EDA2R, PRR5L

Experiment: PPARG OE MOUSE GSE10192 CREEDSID GENE 2733 DOWN
